PHORBOL ESTER IONOMYCIN
Mus musculus, PTMsigDB

Category: sites that change under a treatment, curated by PhosphoSitePlus

Proteins with sites that go up (3):
- Card11 (caspase recruitment domain family, member 11): S649 up; S657 up; PMID 16356855, 19917688
- Mapk3 (mitogen-activated protein kinase 3): T203 up; Y205 up; PMID 10753872, 17189706, 21874024
- Mapk1 (mitogen-activated protein kinase 1): T183 up; Y185 up; PMID 17189706, 21874024, 10753872
